# monastrol-668

Organism: Homo sapiens
Source: Harmonizome dataset CMAP Signatures of Differentially Expressed Genes for Small Molecules
Set type: small molecule perturbation
Association: gene-small molecule associations by differential expression of gene following small molecule perturbation
Measurement: gene expression by microarray

Increased expression (98):
ACAN, AGPAT2, ALPK1, BIK, BMP7, BMP8A, CCNT1, CHRNB2, CHST5, CLCN7, CRYM, DCLRE1A, DCN, DECR2, DNAJB12, DUS2, EDA, EIF4G3, ERCC4, FA2H, FAAP100, FCGRT, GK, GLRX3, GM2A,
GPSM2, H1-3, H6PD, HAP1, HOXA4, HOXD9, HTR4, HUWE1, ICA1, IGFALS, IL13RA1, INPP4A, INTS7, KCNMA1, KLHL24, KYNU, LRRN2, LZTS3, MACROH2A2, MED1, METTL2B, MMP14, MNS1, MXD4, MYL10,
MZF1, NDUFAF4, NFATC2IP, NHERF4, NOL3, NPFFR1, NUDT2, PCSK7, PHLDB1, PIK3C3, PIP5K1A, PLCE1, PLCL2, PLSCR3, PON3, POTEKP, PPIP5K1, PRDM11, PRKAA1, PUS7L, REC8, RGS16, RGS3, RNF141, RPL37A,
RPS2, RRP12, RUNDC3A, S1PR4, SPN, SYT2, SZRD1, TBC1D2B, TCF4, TOP6BL, TSKU, TSPAN8, TSR1, TTLL4, TXNRD3, UBQLN4, UNC93B1, WDR18, WNK1, ZGPAT, ZNF189, ZNF318, ZNF821

Decreased expression (99):
AATF, ADAMTS1, ADCYAP1, ADORA3, AP1G2, APPL1, ARHGAP45, ARHGEF28, ART1, B4GALNT1, BACE1, BATF3, BDH1, C1orf105, C9orf78, CA5BP1, CAMKV, CASD1, CCNA1, CDC42EP1, CHN1, CIC, CLEC16A, CPOX, CTNNAL1,
CTNNBIP1, DGCR11, DYSF, EPN3, ERF, EXOSC9, FDXR, FGD6, FMO4, GEM, H3C8, HAGH, HAS2, HDAC5, HDAC7, HIVEP3, HOXC11, KIFC3, KIR2DL5A, KLHL25, KLK8, LINC00216, LRRC15, LRRC8E, MAP3K14,
MAPK3, MED23, METTL22, MINDY1, NAA50, NELL2, NOL6, NUAK1, NVL, OVGP1, P2RX4, P2RX5, PAK1IP1, PARP16, PBX3, PC, PLEKHO2, PMEL, PMM2, POU5F1B, PRR16, PSMB10, PSME3IP1, PYROXD1, RAB11FIP1,
RAB3IL1, RASL11B, RNF39, SASH3, SERPINH1, SLC6A13, SNAI2, SPON2, SS18L1, TARBP1, TFB2M, TGS1, TMOD3, TMPRSS11D, TRIP10, TSEN2, TSPAN32, VRK2, XPA, ZNF408, ZNF432, ZNF557, ZNF696, ZNF8
